Organism: Homo sapiens
Source: Enrichr library LINCS L1000 Chem Pert
Set type: genes differentially expressed after treatment with a drug or compound
Resource: https://clue.io/

Up-regulated or higher (80):
- AAK1 (AP2 associated kinase 1)
- ABCC8 (ATP binding cassette subfamily C member 8)
- ADAT1 (adenosine deaminase tRNA specific 1)
- ADH5 (alcohol dehydrogenase 5 (class III), chi polypeptide)
- AGO2 (argonaute RISC catalytic component 2)
- AK2 (adenylate kinase 2)
- APEH (acylaminoacyl-peptide hydrolase)
- APOA1 (apolipoprotein A1)
- APOBEC3G (apolipoprotein B mRNA editing enzyme catalytic subunit 3G)
- APOE (apolipoprotein E)
- AQP1 (aquaporin 1 (Colton blood group))
- ARHGAP32 (Rho GTPase activating protein 32)
- ARHGAP33 (Rho GTPase activating protein 33)
- ATF1 (activating transcription factor 1)
- ATN1 (atrophin 1)
- BAZ2A (bromodomain adjacent to zinc finger domain 2A)
- BCKDK (branched chain keto acid dehydrogenase kinase)
- BCL10 (BCL10 immune signaling adaptor)
- C1QA (complement C1q A chain)
- C1QB (complement C1q B chain)
- CACNA1I (calcium voltage-gated channel subunit alpha1 I)
- CAPRIN1 (cell cycle associated protein 1)
- CD44 (CD44 molecule (IN blood group))
- CDH15 (cadherin 15)
- CDHR1 (cadherin related family member 1)
- CLDN7 (claudin 7)
- CLEC7A (C-type lectin domain containing 7A)
- COL1A1 (collagen type I alpha 1 chain)
- CRHR1 (corticotropin releasing hormone receptor 1)
- CTBP2 (C-terminal binding protein 2)
- DNAH6 (dynein axonemal heavy chain 6)
- DNTTIP2 (deoxynucleotidyltransferase terminal interacting protein 2)
- EDEM3 (ER degradation enhancing alpha-mannosidase like protein 3)
- EGFR (epidermal growth factor receptor)
- EIF4B (eukaryotic translation initiation factor 4B)
- EIF5A (eukaryotic translation initiation factor 5A)
- ENTREP3 (endosomal transmembrane epsin interactor 3)
- ETV2 (ETS variant transcription factor 2)
- FAM234B (family with sequence similarity 234 member B)
- FMO2 (flavin containing dimethylaniline monoxygenase 2)
- FOSL2 (FOS like 2, AP-1 transcription factor subunit)
- FOXC2 (forkhead box C2)
- FUBP1 (far upstream element binding protein 1)
- GAP43 (growth associated protein 43)
- GRIK1 (glutamate ionotropic receptor kainate type subunit 1)
- GRIN1 (glutamate ionotropic receptor NMDA type subunit 1)
- GYS1 (glycogen synthase 1)
- H2BC8 (H2B clustered histone 8)
- HBB (hemoglobin subunit beta)
- HNF4G (hepatocyte nuclear factor 4 gamma)
- HNRNPH3 (heterogeneous nuclear ribonucleoprotein H3)
- HOMER2 (homer scaffold protein 2)
- HTR5A (5-hydroxytryptamine receptor 5A)
- IDH2 (isocitrate dehydrogenase (NADP(+)) 2)
- IL13RA1 (interleukin 13 receptor subunit alpha 1)
- JAG2 (jagged canonical Notch ligand 2)
- JPT2 (Jupiter microtubule associated homolog 2)
- KIF1B (kinesin family member 1B)
- KLF9 (KLF transcription factor 9)
- LAMA3 (laminin subunit alpha 3)
- LAP3 (leucine aminopeptidase 3)
- LMF2 (lipase maturation factor 2)
- LOX (lysyl oxidase)
- MIS18A (MIS18 kinetochore protein A)
- NPHS1 (NPHS1 adhesion molecule, nephrin)
- NPHS2 (NPHS2 stomatin family member, podocin)
- NTRK2 (neurotrophic receptor tyrosine kinase 2)
- PMP22 (peripheral myelin protein 22)
- PPP1R12B (protein phosphatase 1 regulatory subunit 12B)
- PRPF18 (pre-mRNA processing factor 18)
- RELB (RELB proto-oncogene, NF-kB subunit)
- STX1A (syntaxin 1A)
- SUB1 (SUB1 regulator of transcription)
- TANC2 (tetratricopeptide repeat, ankyrin repeat and coiled-coil containing 2)
- TBC1D1 (TBC1 domain family member 1)
- TIPARP (TCDD inducible poly(ADP-ribose) polymerase)
- TP53 (tumor protein p53)
- TSC22D3 (TSC22 domain family member 3)
- TSPAN3 (tetraspanin 3)
- ZNF148 (zinc finger protein 148)

Down-regulated or lower (69):
JADE2 COPZ1 BSPRY FCMR BZW1 CBFA2T2 SKIC2 ETF1 IKBKB COBLL1 PRKACA NRAS SMNDC1 BNC2 CFLAR TNIP1 EPB41L1 TCEA2 FLNB RPL39L CABIN1 SYPL1 IARS2 MRPL19 TMEM242
NCK2 BLOC1S1 CRK RIGI BBS4 NPHP4 GART HCG4B NRG1 CD7 CPNE3 BLTP2 CPEB1 ASB4 FER1L4 CENPC OPLAH MTERF3 ASAP3 LDAH DPP6 AIF1 GABRE EPRS1 EXTL3
ABHD2 CMPK1 CPE BLNK PRKCI ANGPT2 FOLR3 NR0B2 HGF BCAT1 DDX6 IKBKE COPS8 GRAMD4 ARF1 PYGL GNAS FGA NUBP2

Set: CPC006 PL21 6H-sb 225002-11.1
